Set: CPC002 HCC515 24H-su 4312-10.0
Species: Homo sapiens
Database: Enrichr library LINCS L1000 Chem Pert
Set type: genes differentially expressed after treatment with a drug or compound
Resource: https://clue.io/

Up-regulated or higher (27):
ATF4, DDX60, CCKBR, KPLCE, PTMA, JPT2, ARHGEF6, DNAJA2, DYNLL1, CUL5, HEMK1, ATP2A3, LSM14A, RHOV, FRS2, PPP1R14B, CALD1, SOX11, PODNL1, SPICE1, BCL6, ELP4, DNAH3, GALNT3, WIPF2,
AGK, AMDHD2

Down-regulated or lower (44):
NCK2, ZNF821, ACSBG1, EZH2, AP1S2, FOXC2, IPO7, BBS7, HLA-DRA, PRPF18, LINC01565, HUS1, EPS8, EPB41L1, ASMTL, ADSL, CDC16, HLA-DMA, CD86, ARHGAP25, COPS7B, CTRB2, ZKSCAN5, TM9SF2, BDH2,
ATXN10, APMAP, WASF3, KCNA6, GCLC, KRT31, CACNB1, TMEM230, NRIP3, CD69, HUNK, FXYD3, NENF, KLHL26, GUCY1A2, COPS8, PMP22, ENPP1, CDC14B
